Organism: Homo sapiens
Source: Harmonizome dataset Tahoe Therapeutics Tahoe 100M Perturbation Atlas
Set type: drug perturbation
Association: gene-drug perturbation associations by differential expression of gene following drug perturbation
Measurement: gene expression by RNA-seq

Increased expression (100):
- MACC1 (MET transcriptional regulator MACC1)
- RPS3 (ribosomal protein S3)
- GAPDH (glyceraldehyde-3-phosphate dehydrogenase)
- RPS12 (ribosomal protein S12)
- HDAC9 (histone deacetylase 9)
- GULP1 (GULP PTB domain containing engulfment adaptor 1)
- B2M (beta-2-microglobulin)
- RPS25 (ribosomal protein S25)
- RPL37A (ribosomal protein L37a)
- RPL19 (ribosomal protein L19)
- TM4SF1 (transmembrane 4 L six family member 1)
- RPS6 (ribosomal protein S6)
- RPS19 (ribosomal protein S19)
- AREG (amphiregulin)
- FRMD5 (FERM domain containing 5)
- RPL26 (ribosomal protein L26)
- RPL23 (ribosomal protein L23)
- RPS17 (ribosomal protein S17)
- RPL13A (ribosomal protein L13a)
- TMC5 (transmembrane channel like 5)
- RPL12 (ribosomal protein L12)
- CLDN4 (claudin 4)
- CEACAM5 (CEA cell adhesion molecule 5)
- ANXA2 (annexin A2)
- RPS8 (ribosomal protein S8)
- IFI6 (interferon alpha inducible protein 6)
- MYOF (myoferlin)
- RPS29 (ribosomal protein S29)
- RPL31 (ribosomal protein L31)
- FTL (ferritin light chain)
- RPL27 (ribosomal protein L27)
- ITGA2 (integrin subunit alpha 2)
- RPS27A (ribosomal protein S27a)
- HSP90AB1 (heat shock protein 90 alpha family class B member 1)
- LOC102724023 (glutamine amidotransferase class 1 domain containing 3B)
- GOLGB1 (golgin B1)
- RPL36 (ribosomal protein L36)
- RPS27 (ribosomal protein S27)
- RPL28 (ribosomal protein L28)
- MBNL1 (muscleblind like splicing regulator 1)
- RACK1 (receptor for activated C kinase 1)
- TNFRSF21 (TNF receptor superfamily member 21)
- VMP1 (vacuole membrane protein 1)
- RUNX1 (RUNX family transcription factor 1)
- MBNL2 (muscleblind like splicing regulator 2)
- LMO7 (LIM domain 7)
- APLP2 (amyloid beta precursor like protein 2)
- RPS5 (ribosomal protein S5)
- LURAP1L (leucine rich adaptor protein 1 like)
- EEF2 (eukaryotic translation elongation factor 2)
- RPL11 (ribosomal protein L11)
- KLF6 (KLF transcription factor 6)
- RPS23 (ribosomal protein S23)
- RPL18 (ribosomal protein L18)
- ITGB8 (integrin subunit beta 8)
- CDK6 (cyclin dependent kinase 6)
- NEDD4L (NEDD4 like E3 ubiquitin protein ligase)
- DSPP (dentin sialophosphoprotein)
- MGAM2 (maltase-glucoamylase 2 (putative))
- NCEH1 (neutral cholesterol ester hydrolase 1)
- ALCAM (activated leukocyte cell adhesion molecule)
- RPL4 (ribosomal protein L4)
- YAP1 (Yes1 associated transcriptional regulator)
- RPS14 (ribosomal protein S14)
- HLA-A (major histocompatibility complex, class I, A)
- RPL10A (ribosomal protein L10a)
- RPS11 (ribosomal protein S11)
- PTPRK (protein tyrosine phosphatase receptor type K)
- RPS10 (ribosomal protein S10)
- SQSTM1 (sequestosome 1)
- ZKSCAN1 (zinc finger with KRAB and SCAN domains 1)
- RPL9 (ribosomal protein L9)
- EXT1 (exostosin glycosyltransferase 1)
- RPL7 (ribosomal protein L7)
- AKAP13 (A-kinase anchoring protein 13)
- FNIP1 (folliculin interacting protein 1)
- UBB (ubiquitin B)
- RPS2 (ribosomal protein S2)
- FAM135A (family with sequence similarity 135 member A)
- EIF1 (eukaryotic translation initiation factor 1)
- NFAT5 (nuclear factor of activated T cells 5)
- ZSWIM6 (zinc finger SWIM-type containing 6)
- CLDN1 (claudin 1)
- SLC38A2 (solute carrier family 38 member 2)
- PPIB (peptidylprolyl isomerase B)
- LRRTM4 (leucine rich repeat transmembrane neuronal 4)
- RPL30 (ribosomal protein L30)
- KLF5 (KLF transcription factor 5)
- RPL32 (ribosomal protein L32)
- GOLGA4 (golgin A4)
- RPL7A (ribosomal protein L7a)
- GALNT5 (polypeptide N-acetylgalactosaminyltransferase 5)
- DST (dystonin)
- RESF1 (retroelement silencing factor 1)
- JMJD1C (jumonji domain containing 1C)
- IFI27 (interferon alpha inducible protein 27)
- CXCL8 (C-X-C motif chemokine ligand 8)
- RPL37 (ribosomal protein L37)
- PRAG1 (PEAK1 related, kinase-activating pseudokinase 1)
- SOX4 (SRY-box transcription factor 4)

Decreased expression (100):
NPSR1, PTMA, HSP90B1, S100A6, GMDS, TMSB10, MAML2, CEACAM6, HSPA5, FLNB, KRT18, HNRNPA2B1, ANLN, EZR, EHBP1, KRT8, DEK, CALR, MKI67, H1-0, TOP2A, PDIA3, ITGA6, SMC4, CALM2,
POTEF, TMSB4X, ATF5, TMEM123, HSD17B12, EPB41L1, S100A10, PRKCA, PDIA4, KLK10, HMGB1, RRM2, KRT7, FGFR2, ACTN4, DIAPH3, GFPT1, CBX3, ABCC3, WWC1, LMNA, S100A9, INSIG1, PTPN12, PRSS3,
MECOM, GPRC5A, NUCKS1, RAD21, AHNAK, ACACA, PRKDC, AGAP1, YWHAZ, ROCK2, SLC6A14, KPNB1, WARS1, TNIK, DLG1, MSI2, SAMD12, TPM4, ANO1, ANKRD11, DENND1A, XPO1, PDIA6, TFRC, EMP1,
HMGA1, POLA1, ACTG1, TUBA1B, HMGB2, GARS1, COTL1, LRRFIP1, ATAD2, ASAP2, TAX1BP1, RPL35A, FAF1, IARS1, NFIA, MYL12B, ECT2, RAB6A, BRCA1, BIRC6, PPARG, LOC112694756, ZMYND8, CENPF, TPX2

Gene set: Belzutifan_KATO III
Belzutifan perturbation in KATO III cell line (Tahoe Therapeutics)
